Decitabine
Homo sapiens, Enrichr library LINCS L1000 Chem Pert Consensus Sigs

Set type: genes differentially expressed after treatment with a drug or compound
Resource: https://maayanlab.cloud/sigcom-lincs/#/Download

Up-regulated or higher (245):
ACSL5, ACTA2, ADH1B, ADIPOQ, ADIRF, AEN, AHNAK2, AHR, AKR1C1, AKR1C2, AKR1C3, AMIGO2, AP3S1, APOD, AQP3, AREG, ARMCX1, ATF3, ATF5, ATMIN, AVPI1, BEX4, BST2, BTG3, C1D,
C1S, CA12, CASP7, CCNE2, CD36, CDC20, CDK1, CDKN1A, CDKN2C, CEBPB, CGRRF1, CHORDC1, CHRDL1, CLEC3B, CNIH4, COMMD8, COX7B, CRABP2, CRIP1, CRIPT, CRISPLD2, CTSK, CXADR, CXCL10, CXCL11,
CXCL12, CXCL13, CXCL14, CXCL9, CYB5A, CYP4B1, DCK, DDB2, DKK1, DMTF1, DNM1L, DUSP11, DUSP2, DUSP6, DYRK3, ECM1, EIF4E2, ENPP4, FABP4, FABP5, FAM13B, FAS, FBXO2, FEZ1, FN1,
FOXO4, FRZB, G0S2, GALNT14, GDF15, GGH, GNAS, GNG11, GOLT1B, GPX3, GPX7, HNRNPL, HOPX, HOXB2, HPGD, ID1, ID2, ID3, IER5, IFI27, IFI44, IFI44L, IFI6, IFIH1, IFIT1,
IFIT2, IFIT3, IFIT5, IFITM1, IFT25, IGFBP6, IL1A, INAVA, IRF7, ISG15, ISG20, ISYNA1, JMJD6, KDSR, KIF14, KLF10, KLK5, KRT10, KRT14, KRT17, KRT18, KRT7, LGALS3BP, LXN, MAGEA3,
MAGEA6, MBOAT7, MCUR1, MINPP1, MMD, MOSPD1, MS4A1, MX1, MX2, MXRA7, MYH10, NAT1, NCAPG, NDUFB1, NEFH, NETO2, NIT2, OAS1, OAS2, OAS3, OLFML2A, OLFML3, ORC6, ORMDL2, PAK1IP1,
PCK1, PCNA, PCOLCE2, PDCD10, PDGFA, PER2, PFDN4, PLIN1, PLIN2, PLK2, PNMA8A, POLE2, PRDX4, PRPF4, PSMA4, PSMA6, PSMA7, PTGS2, PTP4A1, PTS, RAB5IF, RARRES2, RBM22, RBM7, RCN2,
RGS2, RGS4, RIPOR2, RIT1, RPA3, RPP38, RPS27L, RSAD2, RTP4, S100A4, S100A8, S100A9, SAR1B, SC5D, SCAND1, SCG5, SCGB1D2, SCGB2A1, SCGB2A2, SERPING1, SESN1, SFN, SGCB, SGPL1, SLC20A1,
SLC26A2, SLC30A1, SNAI2, SNRPG, SOCS5, SP100, SP110, SPINK1, SPINK2, SPRED2, SST, SUCO, TAP1, TAX1BP3, TENT5A, TEX30, THBS1, THBS2, TIGAR, TIMM8B, TIMP3, TM2D3, TMEM14B, TMEM185B, TMPO,
TNFAIP3, TNFRSF10B, TNS1, TOB1, TP53I3, TRAPPC4, TRIAP1, TRIM22, TSNAX, TUBA1A, TUBA4A, TXNDC9, TYMS, UBE2C, UCHL1, VDR, WIF1, YRDC, ZNF432, ZNF586

Down-regulated or lower (245):
ABCC5, ABHD17A, ACO2, ACOX2, ACTA1, ACTC1, ADCY9, AGAP1, AGR2, AGT, AHCYL1, ALDH1A2, ALDH6A1, AMACR, ANKRD10, ANKRD27, ANKRD28, AOC1, ARID1A, ATP1A1, AVL9, AZGP1, BCL2, BIN1, BMP4,
BSG, BTBD2, CACNA1D, CADPS2, CALB1, CANX, CBS, CDC37, CDK14, CDK5RAP3, CERS6, CHCHD3, CIZ1, CKM, CLDN8, CLEC5A, COBL, COL15A1, COL18A1, COLEC12, COPZ1, CPD, CREB3L2, CSF1R, CSGALNACT1,
CSRP3, CTNND2, CUX1, CXCL5, DDIT4, DES, DHCR24, DIRAS3, DIXDC1, DLK1, DMD, DNAJB6, DOCK4, DOCK9, DUOX2, EEF1D, EIF3D, EIF4B, EPHB2, FABP1, FBXL7, FCGBP, FHOD3, FLNB, FOXN3,
FRY, FUT2, FXR1, GALNT3, GALNT7, GANAB, GATM, GLUL, GMDS, GNAQ, GPC3, GPD1L, GSDMB, HLA-DPA1, HLA-DQA1, HMG20B, HMOX1, HOMER3, HS3ST1, HSPA6, IFRD2, IL17RB, IL32, INSIG1, INSR,
ITGA5, ITGA6, KAZN, KDELR1, KIF13B, KLHDC10, KLHL41, LAMA4, LCN2, LEF1, LGALS4, LMNB2, LRIG1, LTF, LYZ, MACROD1, MAN2A1, MAP3K5, MB, MCCC2, MED24, MERTK, MEX3D, MGP, MLPH,
MLXIP, MMP12, MPST, MRPS2, MTA1, MTUS1, MUC5B, MYB, MYBPC1, MYH3, MYL1, MYL2, MYO10, MYOZ2, NAV2, NCAM1, NEBL, NFATC3, NHERF1, NLGN4X, NPL, NRCAM, NTRK2, OAZ1, OLFM4,
OPHN1, OS9, P2RX4, P4HB, PACSIN3, PAN2, PBX1, PCCA, PDE4B, PDZK1, PDZK1IP1, PDZRN3, PFKL, PGGHG, PITPNC1, PITX1, PKP4, PLOD2, PLPP2, PODXL, POLD2, POR, PPP1R9A, PPP2R5C, PROM1,
PRPF31, PRUNE2, PSD3, PTPRD, PTPRZ1, PWWP3A, PYCR1, RALGPS1, RASSF4, RBM6, RHOBTB3, RMND1, RNASE6, RNF128, RNF130, ROBO1, RPS4Y1, RPS6KA2, SATB2, SCARB1, SCD5, SDC2, SERINC5, SERPINA3, SFRP1,
SH3GLB2, SHMT2, SLC2A10, SLC4A4, SLN, SMARCA4, SMPX, SND1, SOBP, SORBS2, SORD, SOX9, SPP1, STAR, STC1, SVIL, TAOK3, TBC1D4, TFF1, TFF3, TGFBR2, THBS4, TJP3, TMEM176B, TMEM259,
TNC, TNIK, TNKS, TNNC1, TNNC2, TOX3, TPCN1, TRPM4, TSPAN12, TSPAN8, TTC3, TTN, TUBB2B, UBE2L3, USP13, WNT5A, WWTR1, ZBTB18, ZHX2, ZKSCAN1
